# MAP2K2 knockdown 96h HCC515

Organism: Homo sapiens
Source: Enrichr library L1000 Kinase and GPCR Perturbations
Set type: genes differentially expressed after knockdown, knockout, mutation or overexpression of the named gene
Resource: https://clue.io/

Up-regulated or higher (300):
A4GALT, AAGAB, ABCD2, ABHD6, ACTR8, ADAM5, ADD2, ADGB, ADGRL1, ADRA1A, ADRB3, AKIRIN2-AS1, ANKRD34C, ANKRD6, ARHGAP33, ARK2N, ARL4D, ARMCX4, ASAP1-IT1, ATAD3A, ATF7, ATG4B, ATP9B, AUP1, AVPR1B,
BAMBI, BAZ2A, BBS10, BCKDHB, BFSP2, BICDL1, BLTP1, BSDC1, BUB1, C10orf95, CADM4, CAMKK2, CCDC121, CCDC28B, CCNT2, CDC27, CDK13, CELSR1, CEP152, CEP97, CHST8, CLUL1, CNOT9, CNTN5, COL11A2,
CREBZF, CRYGD, CT55, CYLC1, CYP1A2, CYP2A13, CYP2C19, CYP4F12, DCAF17, DDX28, DGKE, DHRS2, DLGAP1, DMP1, DNAH3, DUS2, E2F1, EEF1A1, EIF3F, EIF4EBP2, ELP4, EMC9, EN1, ENSA, EPB41L5,
ERC2-IT1, EWSR1, EZH1, FAM120C, FAM204A, FAM66D, FASTKD4, FBXO11, FCN2, FKBPL, FOXO3, FUZ, GAN, GAPVD1, GAS7, GEMIN8, GFOD1, GGA1, GJA9, GJC1, GLP1R, GPR27, GPR45, GRIP1, GSTT4,
GTPBP10, H2BC15, HAP1, HAUS5, HCCS, HCG4B, HDAC6, HDDC2, HERC2P3, HIF3A, HS3ST3B1, HTR6, HUS1, HYDIN, IDE, IGFALS, INSL6, IQCH, IRGC, JAKMIP2, JHY, KCNC3, KCNK15, KDM2A, KLK15,
KMT2D, KRT84, LCT, LENEP, LHX5, LINC00588, LINC01565, LINC03124, LMTK1, LOC100131510, LOC145678, LOC157562, LOC400084, LPAL2, LZTR1, MATN1, MATN3, MCAT, MDFI, MIR600HG, MKLN1, MLL4, MMP14, MMP16, MMP20,
MMP24, MPL, MRM1, MTERF4, MTO1, MUC8, MYO10, MYRF, NAA80, NBEAL2, NECTIN1, NEMP1, NFX1, NMT1, NOTCH1, NPAT, NR2C1, NR2E1, NSUN7, OR12D2, OR2B6, P2RX2, P2RY1, PARP11, PCDHB12,
PCSK6, PDE11A, PDGFB, PDPN, PI15, PLP1, PPFIA3, PPIA, PPP1R13L, PPP3CC, PRELID3A, PREX2, PRPS1L1, PSG11, PURG, PUS1, PWAR5, RANBP1, RAPGEF3, RBM19, RBM34, RCE1, REST, RFPL3S, RHEB,
RIBC2, RIF1, RNASEH2B, RNF126P1, RPL23A, RPL30, RPL32, RPL39, RPL41, RPL9, RPLP0, RPLP1, RPS12, RPS13, RPS15, RPS15A, RPS16, RPS18, RPS21, RPS23, RPS28, RPS3A, RPS4X, RPS6KA6, RPSA,
RRS1, RUVBL1, SAMD4A, SCAND2P, SEC31B, SENP5, SGCB, SGK2, SH3PXD2A, SIRT4, SIRT5, SIVA1, SLC35E2A, SLCO1C1, SLCO5A1, SMAD9, SMG6, SMIM2, SMIM8, SNORA21, SOX30, SPAG9, SPATA6L, STAG3L4, STX2,
SUV39H1, TAFAZZIN, TAS2R8, TASOR2, TBC1D29P, TBX5, TCF25, TCF3, TCHH, TESMIN, TEX15, TLL2, TMOD2, TNNI3K, TRADD, TRAF6, TRIM10, TRMU, TRPC3, TRPC6, TSC22D2, TUBA1B, TUBA8, TUBG2, U2AF2,
UBE2K, UBR4, USP46, VAPB, VIPR2, WSCD2, ZBTB7A, ZCCHC8, ZFYVE9, ZMYM5, ZNF142, ZNF143, ZNF236, ZNF287, ZNF3, ZNF384, ZNF391, ZNF442, ZNF460, ZNF471, ZNF493, ZNF518A, ZNF614, ZNF667, ZNF770

Down-regulated or lower (300):
OR10H2, KPLCE, COPE, PLD2, OR2F1, HEPH, SOX14, TEX13A, SLC4A5, KLHL12, MAP2K7, DGCR6L, LIM2, GDAP1L1, GNAT1, FRS2, IFNA17, FOXN1, EPHA3, ATXN8OS, PDE6H, ZIC4, VDR, CNGB1, POU6F1,
NEUROG3, ETV7, NTRK1, JAK3, NRDE2, FGF16, DRD1, KIAA1654, CMA1, PRKAG2, AIPL1, MC2R, PDE7B, CPS1-IT1, FAM114A2, PTH, FRMD1, FOXI1, ZNF154, GRM8, DIS3, FETUB, NOP14-AS1, MBL1P, TACR1,
RTEL1, SSTR1, ABCC9, EDA, TMPRSS2, TEX13B, ZSCAN32, GFRA3, RUSF1, MLST8, MYO7B, TUBB6, ACTL6B, PDZD7, OR2J3, CERNA1, GPR31, C5AR2, CHRM5, FKRP, TEAD3, CENPO, RXFP3, TAAR3P, TNRC6B,
CANT1, KRT38, ARSD, FABP2, AKAP11, PPARD, NPHP1, ZNF335, ULBP1, MSI1, RGS12, ENOPH1, OR2H1, IBTK, SLC6A5, TRAV8-3, GSC2, ERCC4, NPAP1, IL25, MBIP, EMX1, MIOS, NUDT7, NRIP2,
FLJ21369, COPS7A, BTN2A3P, GPR75, PRKACG, SIGLEC6, KLHL20, TPT1P8, ANP32CP, SACK1E, TMEM8B, CDKL5, S1PR2, GGT5, KCNB2, DRD3, CC2D1A, YJU2, KIF24, ERICH1, FBXO24, ACTN3, H3C12, RANBP3, RNF17,
HLA-DOA, IL17A, TLR6, HTR4, ACHE, TAOK2, CHRNB3, ABCB9, BTN1A1, PPBPP2, MTRF1L, CALY, CDX4, OR7A17, KCNJ9, AFF2, OTUD7B, SLC35E1, DRD4, ARNT2, WNT6, NR5A1, ESR2, GON4L, TAS2R13,
GLI2, RYK, HMGB1, LRIT1, OR2S2, NHEJ1, DDX49, ICMT, CHRM2, SSX7, FLJ11292, ONECUT1, MAP3K13, DOP1B, IL3, NCR2, ACVR1B, OR7C1, EDRF1, SIN3B, NTNG1, OR1F2P, OTOF, PHF24, STEAP4,
ADCY10, CAPN5, DCLK2, TMEM53, DNAH2, CCR6, N4BP2L2-IT2, CHRM4, FUT6, OCM2, CRX, LOC220077, GLP2R, MAP1S, LOC729164, ADPRH, ABRAXAS2, GALR1, GUCA1A, LOC441204, CD101, SQSTM1, OR3A1, TAS2R3, SPATA31C2,
TSR3, CCNP, STMN3, AZGP1P1, FAM20B, LSM5, CTAGE11P, SLC2A4, C13ORF41, GARS1, ANKRD53, C3orf36, GJA8, GAS8-AS1, IFNW1, DMPK, KSR1, CCDC40, CCZ1, SLC12A3, KCNIP2, RFX1, KCNK13, SUGP1, ZNF343,
MROH7, FARS2, C14orf93, PRAMEF10, CHRM3, P2RY4, TRIM62, ELOA2, MED8, GPR37L1, WNT2B, PSME1, GIP, HR44, NR1I2, FEV, PRKN, POTEKP, RS1, RASAL2, ZNRF4, IBA57, FOXD2, SLC22A13, RBM26,
NHERF4, VPS53, GDF15, HTR1D, MSH3, UCP3, PFDN1, RGSL1, PYGO1, CCL13, XCR1, ARHGEF38, LOC100287483, SLC19A4P, DLGAP2, NCLN, TUBGCP3, OR2F2, DAPK2, EXOC6B, DRD2, AANAT, LINC00574, CALCR, TTC22,
DELEC1, MUC3B, ATP10B, CDHR2, TUBB7P, CEP250, SESN1, HCN4, CEP164, MAP3K7, GAD2, DRD5, IQSEC2, BOK, TCL6, SMUG1, HECW1, TSC2, TRPA1, SYT12, ASAP3, ZNF41, PDC, MAP2K2, FUT3
